Organism: Homo sapiens
Source: BioGRID ORCS
Library: Toronto Knockout version 3 (TKOv3) (CRISPRn, knockout, Cas9)
Format: Pool, positive and negative selection
Genes scored: 18051
Analysis: MaGeCK
Hit criterion: Score.2 (FDR) < 0.05 OR Score.4 (FDR) < 0.05
Study: Wei W (2023), PMID 36820830

Hits (17):
- INPPL1 (inositol polyphosphate phosphatase like 1): MAGeCK pos score 8.95e-11
- MAP4K5 (mitogen-activated protein kinase kinase kinase kinase 5): MAGeCK pos score 3.77e-10
- FBXW7 (F-box and WD repeat domain containing 7): MAGeCK pos score 2.57e-08
- PTPRJ (protein tyrosine phosphatase receptor type J): MAGeCK pos score 2.08e-07
- PTEN (phosphatase and tensin homolog): MAGeCK pos score 3.64e-07
- SH3KBP1 (SH3 domain containing kinase binding protein 1): MAGeCK pos score 5.03e-07
- LZTR1 (leucine zipper like post translational regulator 1): MAGeCK pos score 6.14e-07
- NF1 (neurofibromin 1): MAGeCK pos score 1.01e-06
- RB1 (RB transcriptional corepressor 1): MAGeCK pos score 3.08e-06
- SHC1 (SHC adaptor protein 1): MAGeCK pos score 4.5e-06
- CDKN1B (cyclin dependent kinase inhibitor 1B): MAGeCK pos score 5.03e-06
- TIMM8B (translocase of inner mitochondrial membrane 8 homolog B): MAGeCK pos score 5.86e-06
- BIRC6 (baculoviral IAP repeat containing 6): MAGeCK pos score 6.04e-06
- SFSWAP (splicing factor SWAP): MAGeCK pos score 6.17e-06
- SPRED2 (sprouty related EVH1 domain containing 2): MAGeCK pos score 7.36e-06
- REXO2 (RNA exonuclease 2): MAGeCK pos score 1
- KDM1B (lysine demethylase 1B): MAGeCK pos score 1

Screen: Increased/decreased drug resistance in MOLM-13, SHP099 5.0 µM
Genes with a significant positive MaGeCK score show increased resistance to SHP2 inhibition with SHP099|Genes with a significant negative MaGeCK score show increased sensitivity to SHP2 inhibition with SHP099
Cells: MOLM-13 (Acute Myeloid Leukemia Cell Line)
Setup: Drug Exposure, 12 Doublings, SHP099 5.0 µM
Phenotype: response to chemicals
